Set: paroxetine-4556
Species: Homo sapiens
Database: Harmonizome dataset CMAP Signatures of Differentially Expressed Genes for Small Molecules
Set type: small molecule perturbation
Association: gene-small molecule associations by differential expression of gene following small molecule perturbation
Measurement: gene expression by microarray

Increased expression (95):
ABCD4, ADTRP, AFDN, BICDL1, C4BPA, C5AR1, CACNA1D, CASP1, CCL24, CD7, CD80, CNN1, COMMD4, CPT1A, CSHL1, CUBN, CYTH4, DGCR5, DNAJA4, DRD2, DSTYK, FGFR2, FH, FYB1, GAS7,
GHRHR, GNAQ, GPR22, H2BC14, HOXD13, HOXD3, HTR1F, HYAL4, IFNA14, IGHG1, IL12RB1, IL2, ING4, KIF5C, KLK2, KLK7, KRT14, LDLRAD4, LILRA1, LILRP2, MRPL41, MRTFA, MTUS1, MYCN, MYOZ3,
NCR2, NDUFB7, NEURL1, NEUROD1, NF1, NPY2R, NTF3, OAS1, OCM2, OLFM1, P2RY11, PASK, PAX8, PBOV1, PCDHB12, PDCD2, PDE10A, PDK4, PENK, PGLYRP4, PLA2G5, PLK4, PLP1, POMT2, PPP4R4,
PSORS1C1, PYY, RAD23B, RBMS2, RFXAP, S100A5, SLC5A5, SNCA, SULF1, TFR2, TLR4, TMEM212, TMT1A, TSBP1, UGT2B15, WDR59, ZDHHC8BP, ZFPL1, ZNF518A, ZNF749

Decreased expression (99):
- JCAD (junctional cadherin 5 associated)
- NEAT1 (nuclear paraspeckle assembly transcript 1)
- LRRC37A3 (leucine rich repeat containing 37 member A3)
- PHC1 (polyhomeotic homolog 1)
- TCTN1 (tectonic family member 1)
- PAK6 (p21 (RAC1) activated kinase 6)
- ACKR3 (atypical chemokine receptor 3)
- FOXK2 (forkhead box K2)
- HIRA (histone cell cycle regulator)
- C8ORF60
- MXD3 (MAX dimerization protein 3)
- CHD3 (chromodomain helicase DNA binding protein 3)
- GUSBP3 (GUSB pseudogene 3)
- FPGS (folylpolyglutamate synthase)
- PITPNM1 (phosphatidylinositol transfer protein membrane associated 1)
- IFI44L (interferon induced protein 44 like)
- ARHGAP10 (Rho GTPase activating protein 10)
- CRABP2 (cellular retinoic acid binding protein 2)
- ZBTB44 (zinc finger and BTB domain containing 44)
- RPP25 (ribonuclease P/MRP subunit p25)
- RNF123 (ring finger protein 123)
- CUEDC1 (CUE domain containing 1)
- FANCC (FA complementation group C)
- ZNF276 (zinc finger protein 276)
- ERMAP (erythroblast membrane associated protein (Scianna blood group))
- TMEM53 (transmembrane protein 53)
- JMJD4 (jumonji domain containing 4)
- CFAP44 (cilia and flagella associated protein 44)
- AEN (apoptosis enhancing nuclease)
- STK16 (serine/threonine kinase 16)
- TOR4A (torsin family 4 member A)
- PPM1H (protein phosphatase, Mg2+/Mn2+ dependent 1H)
- ULK1 (unc-51 like autophagy activating kinase 1)
- SMAP1 (small ArfGAP 1)
- CDT1 (chromatin licensing and DNA replication factor 1)
- MST1R (macrophage stimulating 1 receptor)
- ZNF264 (zinc finger protein 264)
- TNKS2 (tankyrase 2)
- SUN2 (Sad1 and UNC84 domain containing 2)
- PLEKHF1 (pleckstrin homology and FYVE domain containing 1)
- MOXD1 (monooxygenase DBH like 1)
- HMOX1 (heme oxygenase 1)
- SLC35C1 (solute carrier family 35 member C1)
- DBR1 (debranching RNA lariats 1)
- SLC17A5 (solute carrier family 17 member 5)
- PACS1 (phosphofurin acidic cluster sorting protein 1)
- ARHGAP12 (Rho GTPase activating protein 12)
- FAM53B (family with sequence similarity 53 member B)
- PLCG2 (phospholipase C gamma 2)
- PLCB3 (phospholipase C beta 3)
- PSKH1 (protein serine kinase H1)
- TGFBI (transforming growth factor beta induced)
- DOLPP1 (dolichyldiphosphatase 1)
- UTP20 (UTP20 small subunit processome component)
- CTDP1 (CTD phosphatase 1)
- ELP3 (elongator acetyltransferase complex subunit 3)
- EGR2 (early growth response 2)
- HELZ (helicase with zinc finger)
- DNAL4 (dynein axonemal light chain 4)
- ZHX2 (zinc fingers and homeoboxes 2)
- MPP3 (MAGUK p55 scaffold protein 3)
- NRTN (neurturin)
- ERF (ETS2 repressor factor)
- PROSER1 (proline and serine rich 1)
- PDSS2 (decaprenyl diphosphate synthase subunit 2)
- PFAS (phosphoribosylformylglycinamidine synthase)
- IL17RA (interleukin 17 receptor A)
- TCIRG1 (T cell immune regulator 1, ATPase H+ transporting V0 subunit a3)
- LBR (lamin B receptor)
- TRMU (tRNA mitochondrial 2-thiouridylase)
- TRIM21 (tripartite motif containing 21)
- FOXC1 (forkhead box C1)
- SNX16 (sorting nexin 16)
- ATAD2B (ATPase family AAA domain containing 2B)
- MX1 (MX dynamin like GTPase 1)
- IL4R (interleukin 4 receptor)
- SCMH1 (Scm polycomb group protein homolog 1)
- CEP70 (centrosomal protein 70)
- HSD17B8 (hydroxysteroid 17-beta dehydrogenase 8)
- PPIP5K1 (diphosphoinositol pentakisphosphate kinase 1)
- NTSR1 (neurotensin receptor 1)
- TIMM50 (translocase of inner mitochondrial membrane 50)
- LZTR1 (leucine zipper like post translational regulator 1)
- RGP1 (RGP1 partner of RAB6A GEF complex)
- POLA2 (DNA polymerase alpha 2, accessory subunit)
- PIEZO1 (piezo type mechanosensitive ion channel component 1 (Er blood group))
- PEX26 (peroxisomal biogenesis factor 26)
- ZNF358 (zinc finger protein 358)
- KIAA0319L (KIAA0319 like)
- GMIP (GEM interacting protein)
- SLC30A1 (solute carrier family 30 member 1)
- SECISBP2 (SECIS binding protein 2)
- IGSF3 (immunoglobulin superfamily member 3)
- EFNA3 (ephrin A3)
- CDK9 (cyclin dependent kinase 9)
- LRRC8E (leucine rich repeat containing 8 VRAC subunit E)
- GALNT12 (polypeptide N-acetylgalactosaminyltransferase 12)
- PGCKA1 (PDCD10 and GCKIII kinases associated 1)
- KPTN (kaptin, actin binding protein)
